Organism: Mus musculus (genes given as human orthologs)
Source: ChEA3 benchmark signatures
Content: genes that go up after a single transcription factor is knocked out, knocked down or overexpressed (GEO study)

Genes (266):
LRRN1, MNDA, ALCAM, CHST11, TNFRSF13C, GATA3, NR4A2, BMP7, GVINP1, ST3GAL6, DTX4, TRIM16, TXK, SPIN4, FAM20A, CLEC1B, FIGN, AFP, NCKAP5, CNKSR3, HSH2D, SIDT1, IGSF6, CXCR3, RHOJ,
TOX, CD109, PYHIN1, P2RY6, PLET1, DHX58, CRTAM, PLTP, PXDC1, NKG7, PRF1, PTPRE, CDH1, SPRY2, GRID1, PPIC, FMNL2, MYO1E, LAG3, SIX1, TNFRSF9, NRP1, TBC1D30, HBEGF, MEGF10,
EGFR, RNFT1, GRIFIN, NT5E, TM6SF1, IL5, GPR34, HP, AREG, VWCE, EGR4, TNFSF10, PRSS56, CCDC38, SH3BGRL2, EXOC2, PENK, AMOTL1, MAGEA3, ASB4, ANK1, FAM110C, ENPP1, DUSP6, ADAMTS4,
SDC1, GARIN3, STXBP6, RTP4, PGPEP1L, PRSS2, WLS, IPCEF1, AKR1B10, NOD1, PROS1, NALF1, MST1R, CSF1, LRP11, CABLES1, SAMD9L, IRAG2, ATP1A2, TSPAN9, TNMD, AMMECR1, RBP4, FABP1, ISG20,
LILRB1, IL1A, CST7, COL4A5, CADPS2, ULBP1, TRIB2, OCIAD2, GPM6B, EVI2A, BTG3, FAP, PDGFC, SERPIND1, LAD1, SCML4, CCL1, TLR6, SERPINB9, DHH, TMEM125, TMEM229B, IL13RA1, WNT8A, TNFSF8,
PAPSS2, XCL1, LPAR2, PDK4, SYTL2, RASSF8, CLRN3, IL1R1, SPP1, SERPINE2, CCN2, CD36, HIC1, BDH2, CCL3, TUBB6, FGD4, CLEC10A, PDCD1LG2, NPPC, MAP2, MCOLN2, IL3, F13A1, SPRY1,
CD200R1, VASN, ANTXR2, RGS8, DEPDC7, GDPD5, SESN1, RGS10, GLIPR1, CBFA2T3, VPREB1, XAF1, GSTT4, NR1I3, EVPL, TRIM66, OLFM1, RASGRP3, SRGAP1, ALDH1A3, HSD11B1, GAP43, ASPNAT, CDKN2B, PPP3CA,
APOBEC2, RNFT2, CD160, SLC9B2, BST1, EPCAM, LPAR1, CD27, POPDC1, FAM47E, RAB19, GIMAP4, TNFSF4, PARL, PTEN, FAM163A, ANGPTL4, PELI1, KCTD12, NTS, ADAMTS6, CHL1, COL5A2, PLSCR2, JAML,
CYP1A1, PROK1, GBP3, TNFSF11, FST, AK1, TMEM158, NOSTRIN, DUSP14, PRDM8, DGKG, MYO3B, F8, SLC9A2, CASK, FAM3C, ANO1, TFR2, IGF2R, DRC1, RBM18, POGLUT3, FGF20, NUPR1, RASGEF1A,
IL4, PLA1A, WNT10B, RSPO1, GBP7, GRTP1, KCNJ8, GJA1, NCMAP, LDAF1, MAGEB4, GIMAP5, SLC25A37, PCP4, MMP13, PADI4, RAI14, EPSTI1, BCL2, PARP12, OLR1, ALDOB, INPP4B, CXCR6, SCIN,
CALHM6, TWIST1, ASIC3, TRIM5, WNT3, BBC3, DRC3, ZFP36L1, HNF1B, NGF, EOMES, IFIT1, ARHGEF3, NQO2, DAPK2, FOXB1

Experiment: IRF4 KO MOUSE GSE40726 CREEDSID GENE 1527 UP
